# Genes Up-Regulated In HD Markers In hNSCs GSE34201

Organism: Homo sapiens
Source: Enrichr library HDSigDB Human 2021
Set type: gene signatures collected for Huntington's disease research
Resource: https://www.hdinhd.org/

Genes (147):
- SLC16A14 (solute carrier family 16 member 14)
- LXN (latexin)
- TCEAL8 (transcription elongation factor A like 8)
- FHL1 (four and a half LIM domains 1)
- CLDND2 (claudin domain containing 2)
- SPATC1L (spermatogenesis and centriole associated 1 like)
- FZD6 (frizzled class receptor 6)
- KHDC1 (KH domain containing 1)
- FBXO17 (F-box protein 17)
- WNT3A (Wnt family member 3A)
- SLC16A2 (solute carrier family 16 member 2)
- MEIS3P1 (Meis homeobox 3 pseudogene 1)
- FSIP1 (fibrous sheath interacting protein 1)
- RPS4X (ribosomal protein S4 X-linked)
- RIN2 (Ras and Rab interactor 2)
- SH3KBP1 (SH3 domain containing kinase binding protein 1)
- CLIC6 (CLIC family member 6)
- S100A4 (S100 calcium binding protein A4)
- TCEAL9 (transcription elongation factor A like 9)
- TRAPPC2 (trafficking protein particle complex subunit 2)
- SLC2A12 (solute carrier family 2 member 12)
- BEX2 (brain expressed X-linked 2)
- HLA-DMB (major histocompatibility complex, class II, DM beta)
- KCNG1 (potassium voltage-gated channel modifier subfamily G member 1)
- RND2 (Rho family GTPase 2)
- TSHZ3 (teashirt zinc finger homeobox 3)
- CPNE8 (copine 8)
- SLC7A3 (solute carrier family 7 member 3)
- IL13RA1 (interleukin 13 receptor subunit alpha 1)
- FOXN4 (forkhead box N4)
- ZCCHC12 (zinc finger CCHC-type containing 12)
- RAB11FIP1 (RAB11 family interacting protein 1)
- ZCCHC18 (zinc finger CCHC-type containing 18)
- NRXN2 (neurexin 2)
- MGMT (O-6-methylguanine-DNA methyltransferase)
- LMTK3 (lemur tail kinase 3)
- AK4P3 (adenylate kinase 4 pseudogene 3)
- FOXRED2 (FAD dependent oxidoreductase domain containing 2)
- NHS (NHS actin remodeling regulator)
- CYP1B1 (cytochrome P450 family 1 subfamily B member 1)
- GSTM2 (glutathione S-transferase mu 2)
- STK26 (serine/threonine kinase 26)
- EMID1 (EMI domain containing 1)
- ASS1 (argininosuccinate synthase 1)
- IGBP1 (immunoglobulin binding protein 1)
- RADX (RPA1 related single stranded DNA binding protein, X-linked)
- GPC3 (glypican 3)
- TSC22D3 (TSC22 domain family member 3)
- MEIS3 (Meis homeobox 3)
- COMT (catechol-O-methyltransferase)
- PJA1 (praja ring finger ubiquitin ligase 1)
- CA5B (carbonic anhydrase 5B)
- WDR44 (WD repeat domain 44)
- RPL17 (ribosomal protein L17)
- PNKD (PNKD metallo-beta-lactamase domain containing)
- S100A11 (S100 calcium binding protein A11)
- CAVIN3 (caveolae associated protein 3)
- ACSL4 (acyl-CoA synthetase long chain family member 4)
- PPP1R14C (protein phosphatase 1 regulatory inhibitor subunit 14C)
- MRI1 (methylthioribose-1-phosphate isomerase 1)
- FBLL1 (fibrillarin like rRNA 2'-O-methyltransferase 1)
- COL1A2 (collagen type I alpha 2 chain)
- NDRG4 (NDRG family member 4)
- ZNF22 (zinc finger protein 22)
- MICB (MHC class I polypeptide-related sequence B)
- GEMIN8 (gem nuclear organelle associated protein 8)
- CRABP1 (cellular retinoic acid binding protein 1)
- KNDC1 (kinase non-catalytic C-lobe domain containing 1)
- FXYD5 (FXYD domain containing ion transport regulator 5)
- SNU13 (small nuclear ribonucleoprotein 13)
- PRUNE2 (prune homolog 2 with BCH domain)
- MICA (MHC class I polypeptide-related sequence A)
- PELI2 (pellino E3 ubiquitin protein ligase family member 2)
- RAB38 (RAB38, member RAS oncogene family)
- ARL9 (ARF like GTPase 9)
- NUDT10 (nudix hydrolase 10)
- EPHB1 (EPH receptor B1)
- CITED4 (Cbp/p300 interacting transactivator with ED-rich tail 4)
- GPM6B (glycoprotein M6B)
- TSC22D1 (TSC22 domain family member 1)
- DYNLT3 (dynein light chain Tctex-type 3)
- HPRT1 (hypoxanthine phosphoribosyltransferase 1)
- FZD7 (frizzled class receptor 7)
- TSPO (translocator protein)
- HEY2 (hes related family bHLH transcription factor with YRPW motif 2)
- ME3 (malic enzyme 3)
- HLA-DMA (major histocompatibility complex, class II, DM alpha)
- CACNG6 (calcium voltage-gated channel auxiliary subunit gamma 6)
- TRIM6 (tripartite motif containing 6)
- SAT1 (spermidine/spermine N1-acetyltransferase 1)
- F2RL2 (coagulation factor II thrombin receptor like 2)
- TAP1 (transporter 1, ATP binding cassette subfamily B member)
- BEX1 (brain expressed X-linked 1)
- TTC32 (tetratricopeptide repeat domain 32)
- EIF2S3 (eukaryotic translation initiation factor 2 subunit gamma)
- MID1IP1 (MID1 interacting protein 1)
- IGBP1C (IGBP1 family member C)
- COL22A1 (collagen type XXII alpha 1 chain)
- JPH4 (junctophilin 4)
- NGEF (neuronal guanine nucleotide exchange factor)
- PLP1 (proteolipid protein 1)
- ASTE1 (asteroid structure-specific endonuclease 1)
- HOXB7 (homeobox B7)
- NLRP1 (NLR family pyrin domain containing 1)
- SLC66A3 (solute carrier family 66 member 3)
- BEX3 (brain expressed X-linked 3)
- RGS16 (regulator of G protein signaling 16)
- CA14 (carbonic anhydrase 14)
- B3GALNT1 (beta-1,3-N-acetylgalactosaminyltransferase 1 (Globoside blood group))
- THNSL2 (threonine synthase like 2)
- FGF13 (fibroblast growth factor 13)
- CYP2E1 (cytochrome P450 family 2 subfamily E member 1)
- ESD (esterase D)
- FAM110D (family with sequence similarity 110 member D)
- RAB3C (RAB3C, member RAS oncogene family)
- MEIS3P2 (Meis homeobox 3 pseudogene 2)
- GCA (grancalcin)
- GPX7 (glutathione peroxidase 7)
- TMEM158 (transmembrane protein 158)
- TMLHE (trimethyllysine hydroxylase, epsilon)
- F2RL1 (F2R like trypsin receptor 1)
- KHDC1L (KH domain containing 1 like)
- AK4 (adenylate kinase 4)
- DNASE1L1 (deoxyribonuclease 1 like 1)
- NRARP (NOTCH regulated ankyrin repeat protein)
- WNT7A (Wnt family member 7A)
- QDPR (quinoid dihydropteridine reductase)
- HOXA2 (homeobox A2)
- ZFAND2A (zinc finger AN1-type containing 2A)
- EIF2S3B (eukaryotic translation initiation factor 2 subunit gamma B)
- TH (tyrosine hydroxylase)
- RAB33A (RAB33A, member RAS oncogene family)
- CYP26B1 (cytochrome P450 family 26 subfamily B member 1)
- MAP6 (microtubule associated protein 6)
- ALG13 (ALG13 UDP-N-acetylglucosaminyltransferase subunit)
- PNCK (pregnancy up-regulated nonubiquitous CaM kinase)
- EFEMP2 (EGF-like fibulin extracellular matrix protein 2)
- CYP26A1 (cytochrome P450 family 26 subfamily A member 1)
- RAB9A (RAB9A, member RAS oncogene family)
- FBXO32 (F-box protein 32)
- RAP2C (RAP2C, member of RAS oncogene family)
- SEZ6L2 (seizure related 6 homolog like 2)
- NUDT11 (nudix hydrolase 11)
- SYT17 (synaptotagmin 17)
- EEF1G (eukaryotic translation elongation factor 1 gamma)
- COL1A1 (collagen type I alpha 1 chain)
- MED14 (mediator complex subunit 14)

Study: GSE34201
